CPC007 HA1E 24H-carbazol-9-yl-p-tolyl-methanone-10.0
Homo sapiens, Enrichr library LINCS L1000 Chem Pert

Set type: genes differentially expressed after treatment with a drug or compound
Resource: https://clue.io/

Up-regulated or higher (46):
ADK, ARHGAP19, ARHGAP22, ARHGAP26, ATG12, ATP6V0A1, BCKDHB, CA4, CCL5, CDC25B, CEP104, CFLAR, CHN1, CSK, CST6, CSTA, CTNNAL1, CTSE, CTTN, DDX19A, DPT, EDEM1, EI24, EPHX2, HDAC6,
HOXA10, IMPG1, KLHL9, MAB21L1, MACROH2A1, P4HA2, PKLR, PRAMEF11, PTK2B, REEP4, RFC5, RIPK4, SOX11, TAX1BP1, TBC1D31, TJAP1, TRIB3, WASHC3, WNT7A, WSB2, ZNF451

Down-regulated or lower (34):
- CHML (CHM like Rab escort protein)
- CHD7 (chromodomain helicase DNA binding protein 7)
- LYRM1 (LYR motif containing 1)
- GNPDA1 (glucosamine-6-phosphate deaminase 1)
- CALM1 (calmodulin 1)
- SPDEF (SAM pointed domain containing ETS transcription factor)
- CLINT1 (clathrin interactor 1)
- ARHGAP35 (Rho GTPase activating protein 35)
- STIMATE (STIM activating enhancer)
- TSPAN3 (tetraspanin 3)
- C6orf62 (chromosome 6 open reading frame 62)
- ETF1 (eukaryotic translation termination factor 1)
- ITCH (itchy E3 ubiquitin protein ligase)
- TM9SF3 (transmembrane 9 superfamily member 3)
- DRAM1 (DNA damage regulated autophagy modulator 1)
- PPP2R5A (protein phosphatase 2 regulatory subunit B'alpha)
- GNG13 (G protein subunit gamma 13)
- CCNC (cyclin C)
- ARPP19 (cAMP regulated phosphoprotein 19)
- FASTKD1 (FASTK mitochondrial RNA regulator 1)
- GNA11 (G protein subunit alpha 11)
- ELAC1 (elaC ribonuclease Z 1)
- CHRNA3 (cholinergic receptor nicotinic alpha 3 subunit)
- TSC22D3 (TSC22 domain family member 3)
- AHSA1 (activator of HSP90 ATPase activity 1)
- CTRL (chymotrypsin like)
- CD164 (CD164 molecule)
- ANXA11 (annexin A11)
- ATP2B2 (ATPase plasma membrane Ca2+ transporting 2)
- DNAJB5 (DnaJ heat shock protein family (Hsp40) member B5)
- ADCY2 (adenylate cyclase 2)
- APOOL (apolipoprotein O like)
- ASIC2 (acid sensing ion channel subunit 2)
- H2AC11 (H2A clustered histone 11)
